# CPC005 HCC515 6H-periplocymarin-10.0

Organism: Homo sapiens
Source: Enrichr library LINCS L1000 Chem Pert
Set type: genes differentially expressed after treatment with a drug or compound
Resource: https://clue.io/

Up-regulated or higher (105):
- GPRASP3 (G protein-coupled receptor associated sorting protein family member 3)
- CEP76 (centrosomal protein 76)
- NR0B2 (nuclear receptor subfamily 0 group B member 2)
- TAF1A (TATA-box binding protein associated factor, RNA polymerase I subunit A)
- DDX28 (DEAD-box helicase 28)
- MBNL1 (muscleblind like splicing regulator 1)
- TMEM230 (transmembrane protein 230)
- BMP10 (bone morphogenetic protein 10)
- ATP5F1D (ATP synthase F1 subunit delta)
- ECH1 (enoyl-CoA hydratase 1)
- CASP6 (caspase 6)
- SLC22A1 (solute carrier family 22 member 1)
- P4HA2 (prolyl 4-hydroxylase subunit alpha 2)
- HLA-DRA (major histocompatibility complex, class II, DR alpha)
- ESR1 (estrogen receptor 1)
- HEATR1 (HEAT repeat containing 1)
- ATP2B2 (ATPase plasma membrane Ca2+ transporting 2)
- ABCD3 (ATP binding cassette subfamily D member 3)
- HNRNPL (heterogeneous nuclear ribonucleoprotein L)
- APBA1 (amyloid beta precursor protein binding family A member 1)
- CHD8 (chromodomain helicase DNA binding protein 8)
- SLC26A1 (solute carrier family 26 member 1)
- CYP3A43 (cytochrome P450 family 3 subfamily A member 43)
- CA14 (carbonic anhydrase 14)
- TRIM13 (tripartite motif containing 13)
- CYP51A1 (cytochrome P450 family 51 subfamily A member 1)
- C1orf35 (chromosome 1 open reading frame 35)
- ATP6V0E1 (ATPase H+ transporting V0 subunit e1)
- XYLB (xylulokinase)
- HOMER2 (homer scaffold protein 2)
- HNF4G (hepatocyte nuclear factor 4 gamma)
- C2CD2L (C2CD2 like)
- ITGA6 (integrin subunit alpha 6)
- FGF5 (fibroblast growth factor 5)
- ADAMTS7 (ADAM metallopeptidase with thrombospondin type 1 motif 7)
- MLNR (motilin receptor)
- CD44 (CD44 molecule (IN blood group))
- LAMB4 (laminin subunit beta 4)
- LIMCH1 (LIM and calponin homology domains 1)
- NPR2 (natriuretic peptide receptor 2)
- C11orf71 (chromosome 11 open reading frame 71)
- NR0B1 (nuclear receptor subfamily 0 group B member 1)
- LAP3 (leucine aminopeptidase 3)
- SOX4 (SRY-box transcription factor 4)
- OTOF (otoferlin)
- PNP (purine nucleoside phosphorylase)
- ENPP1 (ectonucleotide pyrophosphatase/phosphodiesterase 1)
- RAD50 (RAD50 double strand break repair protein)
- MFSD1 (major facilitator superfamily domain containing 1)
- CENPS (centromere protein S)
- CDC14B (cell division cycle 14B)
- NRF1 (nuclear respiratory factor 1)
- CLCN7 (Cl-/H+ antiporter 7)
- SLC3A2 (solute carrier family 3 member 2)
- CFH (complement factor H)
- IL13RA1 (interleukin 13 receptor subunit alpha 1)
- DPY19L2P2 (DPY19L2 pseudogene 2)
- ITGA5 (integrin subunit alpha 5)
- ATP2B1 (ATPase plasma membrane Ca2+ transporting 1)
- ASAP2 (ArfGAP with SH3 domain, ankyrin repeat and PH domain 2)
- F7 (coagulation factor VII)
- GHRHR (growth hormone releasing hormone receptor)
- UTP14A (UTP14A small subunit processome component)
- CCND2 (cyclin D2)
- TMT1A (thiol methyltransferase 1A)
- CCL19 (C-C motif chemokine ligand 19)
- NQO2 (N-ribosyldihydronicotinamide:quinone dehydrogenase 2)
- CCL25 (C-C motif chemokine ligand 25)
- MLX (MAX dimerization protein MLX)
- HMGA2 (high mobility group AT-hook 2)
- NRP1 (neuropilin 1)
- PRCP (prolylcarboxypeptidase)
- RIMS2 (regulating synaptic membrane exocytosis 2)
- CTNNA1 (catenin alpha 1)
- CFAP68 (cilia and flagella associated protein 68)
- CHML (CHM like Rab escort protein)
- SLC27A3 (solute carrier family 27 member 3)
- GPR107 (G protein-coupled receptor 107)
- MIF (macrophage migration inhibitory factor)
- CYP1A1 (cytochrome P450 family 1 subfamily A member 1)
- APMAP (adipocyte plasma membrane associated protein)
- CCDC59 (coiled-coil domain containing 59)
- ATP2A3 (ATPase sarcoplasmic/endoplasmic reticulum Ca2+ transporting 3)
- ACSF2 (acyl-CoA synthetase family member 2)
- B9D2 (B9 domain containing 2)
- SMYD3 (SET and MYND domain containing 3)
- NUDT21 (nudix hydrolase 21)
- ANP32A (acidic nuclear phosphoprotein 32 family member A)
- AMDHD2 (amidohydrolase domain containing 2)
- DPM2 (dolichyl-phosphate mannosyltransferase subunit 2, regulatory)
- ADCYAP1 (adenylate cyclase activating polypeptide 1)
- ATG9A (autophagy related 9A)
- HTRA1 (HtrA serine peptidase 1)
- LOX (lysyl oxidase)
- CCNC (cyclin C)
- ITGA2B (integrin subunit alpha 2b)
- REG1CP (regenerating family member 1 gamma, pseudogene)
- PHKB (phosphorylase kinase regulatory subunit beta)
- EDA (ectodysplasin A)
- ASRGL1 (asparaginase and isoaspartyl peptidase 1)
- WASHC3 (WASH complex subunit 3)
- HACL2 (2-hydroxyacyl-CoA lyase 2)
- CALU (calumenin)
- CACNA1I (calcium voltage-gated channel subunit alpha1 I)
- PTPRC (protein tyrosine phosphatase receptor type C)

Down-regulated or lower (61):
- BMP7 (bone morphogenetic protein 7)
- JMJD7 (jumonji domain containing 7)
- CENPC (centromere protein C)
- ITGA8 (integrin subunit alpha 8)
- IPO13 (importin 13)
- DEFB1 (defensin beta 1)
- NPHS2 (NPHS2 stomatin family member, podocin)
- LYRM1 (LYR motif containing 1)
- ACAA1 (acetyl-CoA acyltransferase 1)
- TUBB6 (tubulin beta 6 class V)
- HSPH1 (heat shock protein family H (Hsp110) member 1)
- ZNF586 (zinc finger protein 586)
- CASKIN2 (CASK interacting protein 2)
- CAPRIN1 (cell cycle associated protein 1)
- CYP2E1 (cytochrome P450 family 2 subfamily E member 1)
- TERF2IP (TERF2 interacting protein)
- AGER (advanced glycosylation end-product specific receptor)
- EPB41L1 (erythrocyte membrane protein band 4.1 like 1)
- NR3C2 (nuclear receptor subfamily 3 group C member 2)
- C3 (complement C3)
- PIK3C2B (phosphatidylinositol-4-phosphate 3-kinase catalytic subunit type 2 beta)
- TM9SF1 (transmembrane 9 superfamily member 1)
- NR3C1 (nuclear receptor subfamily 3 group C member 1)
- PRY (PTPN13 like Y-linked)
- KAT7 (lysine acetyltransferase 7)
- IGHM (immunoglobulin heavy constant mu)
- NRIP3 (nuclear receptor interacting protein 3)
- TATDN2 (TatD DNase domain containing 2)
- AP3S2 (adaptor related protein complex 3 subunit sigma 2)
- SLC19A4P (solute carrier family 19 member 4, pseudogene)
- ZNF10 (zinc finger protein 10)
- TSPAN3 (tetraspanin 3)
- EML3 (EMAP like 3)
- NPAS2 (neuronal PAS domain protein 2)
- NPRL3 (NPR3 like, GATOR1 complex subunit)
- CLDN11 (claudin 11)
- MELK (maternal embryonic leucine zipper kinase)
- LHX1 (LIM homeobox 1)
- ATP8B2 (ATPase phospholipid transporting 8B2)
- ANAPC5 (anaphase promoting complex subunit 5)
- SIGLEC8 (sialic acid binding Ig like lectin 8)
- RFC2 (replication factor C subunit 2)
- BSPRY (B-box and SPRY domain containing)
- ITGB4 (integrin subunit beta 4)
- TCP11L1 (t-complex 11 like 1)
- ERAP1 (endoplasmic reticulum aminopeptidase 1)
- SPICE1 (spindle and centriole associated protein 1)
- DKC1 (dyskerin pseudouridine synthase 1)
- CD80 (CD80 molecule)
- OR7C1 (olfactory receptor family 7 subfamily C member 1)
- IGFBP1 (insulin like growth factor binding protein 1)
- DICER1 (dicer 1, ribonuclease III)
- DENR (density regulated re-initiation and release factor)
- PDLIM4 (PDZ and LIM domain 4)
- PPID (peptidylprolyl isomerase D)
- GABBR1 (gamma-aminobutyric acid type B receptor subunit 1)
- COX7A2 (cytochrome c oxidase subunit 7A2)
- TRIB3 (tribbles pseudokinase 3)
- GINS3 (GINS complex subunit 3)
- GNAS (GNAS complex locus)
- OR10J1 (olfactory receptor family 10 subfamily J member 1)
